Organism: Homo sapiens
Source: Enrichr library RNAseq Automatic GEO Signatures Human
Set type: genes differentially expressed between conditions of a GEO RNA-seq study

Up-regulated or higher (250):
ABHD4 ABLIM1 ABTB1 AC005229.5 AC091654.7 AC113404.1 AC243756.1 ADAMTS10 ADAMTS7P1 ADGRG1 ADORA2A AFAP1L2 AGR2 AHRR AL034550.1 AMIGO2 AMY2B ANKRD36C AP000347.2 AP000769.1 APBB1IP APOLD1 ARHGAP39 ARPP21 ATM
ATP8B2 BANK1 BCL11B BMP4 BTG2 BTLA C1QTNF3 C2CD5 CAMK1D CAMK2D CAND2 CAPRIN2 CBFA2T3 CBX7 CCDC186 CCDC88B CCNG2 CCR2 CD2 CD200 CD38 CD74 CD96 CDK5RAP3 CDKN1C
CDKN2C CELF5 CIB2 CNIH2 CSAD CSF1R CSPG4 CSPG4P5 CST3 CTAGE6 CTD-2207O23.3 CUBN CXCL12 CYBB CYFIP2 CYP2U1 DCHS1 DCK DDX17 DGKE DNM1P47 DNTT DOCK8 DTX4 E2F2
EFEMP2 ELOVL4 EPB41L1 EPHA4 EVI2A EYA4 FAAH FBXO43 FLRT3 FTH1P2 FTH1P5 FUT7 FYB1 GALNT13 GALNT7 GNG4 GPC1 GPR174 GTF2IRD2 H2BC21 HDAC5 HDAC7 HHAT HLA-DRA HLX
HS6ST2 IFT80 IGHD IGHM IGHV1-2 IGHV1-69 IGHV1OR15-1 IGHVIII-2-1 IL13RA1 IL6R INPP4B INTS1 IRF8 IRS1 JAML KCNA2 KCNA3 KCNH2 KCNJ4 KCTD19 KIT KLF4 KLHL24 KLRC2 KLRF2
KMT5B LANCL3 LILRB4 LIME1 LOX LPL LRP1 LRRC28 MAFK MDM4 MED13L MEX3B MGAT3 MLXIP MOB1B MPEG1 MPO MSL2 MTURN MZF1 N4BP2 NAPSB NDRG2 NDST2 NEGR1
NOL4L OBSCN OPALIN OSBPL5 PALM2AKAP2 PBXIP1 PDE7A PELI2 PIK3R5 PLCL1 PLP2 PLXDC1 PNRC1 POTEJ PPARA PPIAP22 PPP1R1C PRKCG PRKG1 PTK7 PTN PTPRC RAB7B RAG1 RAG2
RAI1 RALGPS1 RAPGEF3 RASGRP1 RBM33 RGCC RHBDL3 RHEX RHOH RNASE2 RNASE3 RNPC3 RP11-1280N14.3 RP11-294C11.4 RP11-481K9.4 RP11-804H8.5 RPL23AP47 RTP3 RUNX1 SAMHD1 SATB1 SBK1 SCAI SEMA3C SERINC2
SERINC5 SERTAD2 SLC14A1 SLC16A10 SLC48A1 SLC7A3 SMPD1 SNED1 SORCS1 SOX9 SPINK2 SPON2 SPP1 SPTBN2 SSBP2 ST3GAL1 STARD9 SYNE1 SYTL2 TASL TCF12 TET3 TFDP2 TGFBI THSD7A
TIFAB TMEM198B TNNI2 TRBJ1-2 TRBJ1-3 TRBJ1-4 TRBJ1-6 TRBV30 TRERF1 UBASH3A UHRF2 ULK1 USP20 WBP1LP1 YPEL3 ZC3H6 ZDHHC23 ZMAT1 ZNF135 ZNF217 ZNF280D ZNF503 ZNF606 ZNF704 ZNF711

Down-regulated or lower (250):
ATP5MK SUSD4 PARVB CXCR6 NAA15 GIMAP5 RANBP1 CD8B2 PLXND1 LGALS3BP ACE E2F4 EIF4A1 RASL12 CD7 EPHB1 BHLHE40 RNF144A MRPL37 CYB561 ENO1 FURIN MRPL17 MT-ND4L BYSL
TMEM273 ETF1 C10orf55 RUVBL2 PPFIBP1 NUCLEOLIN YBX1 FCGR2A MRPS15 GTF3C6 IGF1R WDR74 CCL2 MRPL3 LZTFL1 DCTPP1 PSMB2 EVL MIF IGLL1 BAIAP2 CCT6A SLC29A1 ALDOA ARF3
UTP4 GPR65 MT-ATP6 XAF1 ELAC2 MYBL1 CD33 PSAP HSP90AA1 FCRL4 TUBA1C NKG7 GSPT1 MYO7B BATF3 BCAT1 ANKRD1 DTX1 JUNB HSH2D NOP56 PSMA5 YWHAG PSMB1 APOL2
NDUFAF5 SEC14L1 SLC19A1 GNB4 CCT3 NAA50 QSOX1 HSPBP1 IFI30 PRELID1 APOBEC3G PLAU MAP3K6 HSPA8 ADSL CFH MT-ND4 DOCK5 LPAR6 PRPF19 GRWD1 TNFRSF1B POLR2L IKZF4 GIMAP2
SMS DENND2B AHR NRARP IMP3 SLC25A32 LRRC37A16P GSTP1 PSMA2 CCT7 EGR1 NOP2 MAPK8 SH3BP5 SNAP29 RAB8A VAPA CPNE2 DENND3 PAK1IP1 CCT2 GCNT2 SHMT2 APOL1 HSPA5
HSPA9 KCNK5 CDCA2 PSMA3 NCR3 NOC2L GIMAP1 IL31RA APOBEC3B SHQ1 ATP7B LRRC59 GIMAP6 ACTN1 NME1-NME2 ITGA2 ABI3 CCT5 WARS1 PSME3 AAK1 PDIA4 ENPEP FASTKD4 VANGL1
TOMM6 LARP4 AIMP2 TASP1 ZNF608 ABCF2 GNGT2 GBP4 PRR5 PA2G4 NOTCH3 PLVAP MOCS2 ITGA5 MYO5C CAB39 EIF4G1 RILPL2 PIM1 TAF9 GBP1 TPM3 PRDX1 PTBP3 GIMAP7
SCML1 RAN MRPL12 CDC123 MT-ND2 STIP1 GAB3 STK26 SPTY2D1 MTHFD1 KARS1 CCL1 NOTCH1 PGD PSMD3 CR2 RGPD1 PKM PRPS2 MRPL4 PRMT1 MIIP CIB1 CD82 RASAL1
TRAP1 TOMM40 TXNDC12 TRIM16 PEBP1 CYCS TLR5 GIMAP8 POMP EFHD2 MAP2K4 PSME2 TIMM23 CD300A KCNJ11 DUSP6 UBQLN4 IFITM1 GIMAP1-GIMAP5 GUCY1B1 RXRA CSRNP1 ABCC8 CD55 PPIF
PSMB8 PCGF5 HSPE1 PDE9A ANXA1 LPAL2 CCDC86 RCBTB2 HIVEP3 NQO1 EXD3 MTCH2 NME2 AKAP6 PHB1 PGAM1 DKC1 KCTD9 TBC1D22B GNRH1 CASP3 NOLC1 TUBA4A NOB1 FSCN1

Gene list: Op9-Gfp Op9-Dll1 Feeder Layer GSE62000 1
Study: GSE62000
